# GSE210655 3 V 7 CISPLATIN MOUSE

Organism: Mus musculus
Source: Enrichr library RummaGEO DrugPerturbations 2025
Set type: genes differentially expressed after treatment with a drug or compound
Resource: https://rummageo.com/

Up-regulated or higher (569):
Gclc Tlcd4 Creb3 Psma7 Cln8 Ndufa2 Hmgcr Camk2b Pex6 Glrx Xiap Aurkaip1 Rps25 Rpl18 Rnf114 Nrbp2 Cebpg Trh Mars1 Nipal1 Rpl11 Cpn1 Pcdh1 Vkorc1l1 Rbm33
Mat1a Lect2 Yif1a Ctsc FTL Proc Crbn Slc40a1 Egfr Use1 Spryd4 Ctsl Adk Mrps27 Rnase4 Hal Pdcd10 Eif3j1 St3gal1 Srp72 Foxa2 Atp5f1d Psmd11 Hspb8 Glud1
Ctif Mgat2 Rps3 Dsc2 Vps4b Idi1 Leap2 Gchfr Agxt Ndufb2 Igf1 Bloc1s2 Sdc4 Nodal Apoh Hamp Nsa2 Atp13a3 Fn1 Ninj1 Hsd3b7 Fetub Bsg Gltpd2 Emc4
Atp8b1 Pla2g12b Nr5a2 Mvb12a P4hb Lrig1 Smoc1 Rmnd5a Bad Tst Plg Tmem183a Hgfac Dnajc25 Pglyrp2 Sftpd Smlr1 Uqcrq Mpdu1 Gtf3c4 Mocos Tomm70a Hmgcl Rpl19 Slc6a13
Dpm1 Gc Ttpa Mtss1 Dennd4a Crip2 Tgds Tinagl1 Kpna1 Zfr Rpl3 Prox1 Tmed5 Vxn Ndst1 Yme1l1 Ftcd Aldh2 Chst13 Man1a Rps18 Lgals8 Cct5 Mpnd Mcfd2
Sult1a1 Rora Tfr2 Otulin Slc38a4 Rnf39 Eppk1 Cdo1 Selenop Sdf2 Ambp Slc30a10 Ccnf Aars1 Tars1 Tmem160 Pid1 Ifnar2 Baat Cyp27a1 Mrpl17 Acsl3 Cdc26 Vcpip1 Insig1
Rpl9 Mrpl27 Cox7c Psma4 Abcg5 Dpm3 Elof1 Cdv3 Rnf4 Nudcd2 Pdia3 Apoa2 Atp9a F7 Psmb4 Emc6 Ncoa4 Canx Btf3 Tpi1 CYP21A2 Onecut2 Mydgf Clu Arl5b
Selenoo Psmd13 Dgcr2 Chid1 Vamp8 Tmed2 Dnajc3 Yipf3 Sec63 Mttp Bet1 Fau Lclat1 Psmd7 Tor1aip2 Morf4l1 Nop16 Ppp1r15b Dhcr7 Pex39 Lman1 Apob Pir Rnh1 Amdhd1
Prdx1 Ttr Ogfr Apoa5 Itih1 Emc7 Cd164 Stk4 Rpl15 Creb3l3 St7l Cept1 Ppp4c Sil1 C8b Eif3h Lmbrd1 Tspan12 Alb Acox1 Atf5 Nr1d2 Ang Nags Sdc2
Gjb1 Cd302 Asic5 Timm8a1 Slc25a47 Slc38a3 Emc10 Tob1 Cdc34 Asl Hrg Pcsk6 Mims2 Cyp17a1 Ddt Psme4 Scarb2 Nampt Ube2d3 Serinc1 Fkbp5 Nucks1 Ube3c Atp7b Tspo
Sec24d Stap2 Apoe Rhod Hacd3 Rpl13a Pck1 Dnajc22 Ilrun Sdf4 Fah Nkx3-1 Grpel1 Pomt2 Eif3i Marchf6 Vkorc1 Pex14 Arnt Vps13b Ubxn6 Hjv Hmbs Zcchc24 Myo1b
Sdr42e1 Atg5 Wapl Hsd17b13 Foxa3 Stard10 Skic8 Smim7 Saysd1 Rnf125 Mief1 Por Gls2 Cyb561d2 Rab5if Pabpc1 Selenof 2900026A02Rik Rdh5 Zfand4 Pnpo Mgat1 Sel1l Rpl10a Guca1a
Lurap1l Hpn Rps7 Col18a1 Id3 Bnip3 Acaa2 Prr16 Pygl Eef1b2 Wrnip1 Kng1 Bfar Lamp2 Saa4 Aldh1l1 Cfi Apom Atl2 Smim13 Rtf2 Tmem256 Hopx Eif3f Rps15
Crebl2 Qsox1 Serping1 Tm7sf3 Narf Os9 Ndufa7 Hnf4a Rpl7a Eef2 Gjb2 Cox7a2l Sidt2 Bccip Cep85l Rps10 Cds2 Rpl17 Atp5mc3 Msmo1 Rps27a Commd2 Slc25a15 Alg5 Cebpb
Klf15 Acsl5 Kmo Mmp7 Timm13 Ppa1 Pik3ap1 Pi4k2b C1galt1c1 Ilf2 Oaz1 Amfr Slc17a2 Mfsd2a Cmpk1 Lgals9 Sds Rnf141 Zfp36 C8a Gabbr2 Txnl1 Eif3e Cpb2 Slc20a2 Coxfa4
Apoc2 Fhip2a Elovl5 Erg28 Ddrgk1 Lcat Hacl2 Cd47 Cldn3 Emg1 Mocs1 Vmo1 Rps2 Ctsd Psmb1 Insig2 Atg101 Tapt1 Pxdc1 Gpr108 Shpk Hspa9 Sec24c Cfb Fkbp8
Scp2 Psmb5 Phb2 Tmbim6 Scap Psmd6 Serpinf2 Psmb7 Il22ra1 Ganab Fbxw9 Glrx5 Dmgdh Rpl41 Sppl2a Tor2a Cyp2r1 Mtdh Errfi1 Tmem97 Rpl34 Igfbp4 Tmx1 Sec16a Dipk2a
Hc Cox4i1 Pgls Pex16 Serpinc1 Necap1 Hao1 F12 EIF2S3 Azgp1 Ahcy F10 Acox2 Prpf19 Cdc50a Faf2 Cops6 Ephx1 Abhd17a Arhgef26 Il4ra Man2a1 Wbp1l Mea1 Erlec1
C6 Ndufb11 Apoc1 Urad Tmem50a Zfand2b Alg10 Tm6sf2 Eprs1 Psmd9 Vtn Gckr Apoa4 Cln5 Ncln Trpt1 Ireb2 Rad23b Ctsz Ikbkg Fech Sft2d1 Mrpl41 Tm9sf2 Pgm1
Sntb1 Tdo2 Eif4g1 Usp9x Arfgap2 Cyp39a1 Tm2d2 Pdcd6 Slc19a2 Grhpr Lsr Ipo7 Eci2 Erp44 Glce Ptp4a1 Churc1 Fdft1 Colgalt1 Hgsnat pc Sqor Rpl35 Tmem208 B4galnt1
Gdi2 Tmem38b Pdia5 Ppm1a Tm9sf3 Derl2 Zbtb16 Ndufb9 Tspan31 Josd1 Eef1a1 Atp6v0b Rxra Kyat3 Psmb6 St3gal4 Lman2 Tacr1 Tspan4 Ddi2 Prdx4 Avpi1 Hint1 Aldh16a1 Scarb1
Tmem205 Ndufb6 Dctpp1 Plin2 Ripk1 Psma6 Retreg2 Apoc3 Arf5 Sec23a Ddb1 Slc66a2 Rnf139 Abcg8 Sacm1l Rps27l Herpud1 Tm4sf4 Dnase2b Aen Pacsin3 F9 Drg1 Sc5d Nlrp12
Aqp8 Gbe1 Dus1l Ebp Cp Eif2d Eif3m Masp1 Psmb3 Kcnab2 Iqgap2 Cxadr Rnf149 Edem1 Rnft1 Rps14 Tcp11l2 Gnpnat1

Down-regulated or lower (1165):
Lama2, Tmsb10, Ltbp1, Tuba1a, Palm3, Fbxw10, Limch1, Asxl3, Pmepa1, Rnf212b, Eya2, Rap1gap, Atp11a, Rnf183, Mmp13, Slc4a9, Podxl, Pax8, Slc52a3, Odf4, Glis3, Ano3, Nck2, Kif23, Fbn1,
Shd, Rab3ip, Mturn, Macrod2, Kcnj16, Ubl4b, Sox13, Baiap3, Stac, Nol4l, Gata3, Tbc1d1, Cda, Slc4a3, Cbx6, Hoxc10, Ankrd45, Sema4d, Fosb, Ndrg1, Syt8, Cdh13, Foxc1, Mfge8, Dnaaf1,
S1pr3, Prkd1, Il5ra, Rnf133, Bend5, Myo3b, Sptan1, Hrc, Tesc, Tekt1, Ctnna3, Taf9b, Hoxb8, Aplnr, Pou3f3, Cnbd2, Sfrp1, Mtss2, Speg, Hoxc9, Nherf2, Sncg, Tulp3, Fhip2b, Flna,
Ssu2, Comp, Krt7, Efemp2, Ldhc, Pik3r3, Pdlim3, Spesp1, Gtf2a1l, Sall3, Prima1, Hoxc6, Spem3, Srcin1, Pacsin2, Prrt1b, Mroh7, Zdhhc1, Lca5, Spats2l, Iqcm, Ptpn18, Msn, Gltp, Kcnt1,
Trpv4, Tspan1, Tie1, Sh3tc1, Kcne1, Cep295nl, P2rx1, Mras, Pdzd2, Fbln7, B3galt5, Lamtor2, Osbpl3, Iqcf3, Cfap65, Spata21, Plod2, Blnk, Smtn, Evc2, Wnk1, Sema3c, Klhl10, Ddah2, Gpr34,
Sh3bgr, Agtrap, Col23a1, Trim63, Sec14l3, Arhgap24, Sod3, Adgrl1, Cdh11, St6galnac2, Col7a1, Kremen2, Mogat1, Patj, Misp3, Crabp2, Casr, Hspa12a, Wnk4, Marchf10, Txndc2, Cdkl1, Avil, Napepld, Cubn,
Ggt1, Ankrd13c, Slc22a17, Csgalnact1, Wtip, Caprin2, Agps, Nphp4, Prr30, Hdac6, Rgs22, Slit2, Cotl1, Golm2, Bicdl1, Il10rb, Galnt11, Hoxc11, Mael, Rgs5, Tfec, Lrrc63, Gramd1b, Scn4b, Morn3,
Erln, Gpr137b, Prdm5, Trabd2b, Sun5, Tmco5a, Sfxn4, Mpped2, Ecm1, Cd164l2, Spmip7, Irgc, Cpxm2, Drc5, Asb9, Trpv6, Col5a1, Spata32, Cyp4b1, Rergl, Tbc1d19, App, Dkk2, Col6a1, Grip1,
Iqgap1, Neurl1b, Fa2h, Dusp15, Allc, Gjd3, Gipc2, Ccnd1, Slc22a2, Sptssb, Garin4, Actl9, Smim5, Arhgef28, Rab11fip3, Far1, Inpp5j, Ldhb, Cimip1, Myo5c, Itga6, Samd15, Mpv17l, Ccdc181, Rflnb,
Cpa5, Cldn15, Kifc3, Lypd6, Calml4, Bgn, Stag3, Hao2, Rnf145, Ltbp4, Plxdc2, Slc19a3, Gnpda1, Capstert, Muc3a, Fermt1, Arhgap31, Aktip, Kif12, Robo2, Nme5, Spata16, Crhr2, Pom121l2, Mycbp2,
Idh3g, Klf4, Arrb1, Dpy19l2, Ttll10, Sparc, Erich2, Adamts16, Tecpr1, Csrp1, Atp6v1b1, Smo, Rflna, Hoxd9, Lrrc74a, Notch3, Insrr, Nid2, Oaz3, Atp6v1g3, Cd200, Sh3rf2, Ehf, Tmem231, Pyroxd2,
Sh3bgrl3, Trdn, Olfml2a, Irx1, Ttc21a, Prm2, Fgd5, Slc6a20b, Frem1, Lama5, B3gat2, Klhl8, Smarcd3, Ucp2, Renbp, Ptpn13, Hdac7, Gsn, Hoxa7, Sema3g, Cers5, Adam15, Pax2, Ctdspl, Tctn1,
Galntl5, Cc2d1b, Gmds, Pitx2, Ppard, Ccdc33, Lpl, Kifap3, Tspan5, Krt80, Tinag, Ripor1, Scnn1g, Ppp1r26, Tmem139, Slc34a3, Riiad1, Spata20, Tnfaip8, Acta1, Emcn, Tex48, Gdpd3, Slc9a2, Htra1,
Phyhipl, D630045J12Rik, Thra, Slc30a2, Actl7b, Hmx2, Sfpq, Lrrc23, Rgs11, Ttc12, Osbpl6, Jph2, Zfta, Nhsl2, Sipa1l1, Fzd2, Tril, Nudt19, Nckap5, Cdrt4, Ogn, Cwh43, Fabp3, Garin2, Cfap95,
Ckap2l, Sorl1, Csnk2a2ip, Rpia, Pecam1, Pde1c, Usp43, Cyp19a1, Zeb2, Mdk, Sh3tc2, Pgam2, Whrn, Tnc, Acy3, Cachd1, Cenpf, Rexo2, Cnksr1, Ppp1r1a, Actg2, St14, Pbxip1, Slc5a12, Cfap276,
Pgap6, Ca12, Oxsr1, Aqp6, Drc4, Hoxb6, Vil1, Kcnu1, Ctbp2, Epb41l1, Spmip5, Best1, Dlg5, Cspg4, Pdcl2, Kazn, Akap4, Alox12, Nfyc, Pebp4, Tdrd6, Zfp474, Dnajb8, Tpm2, Lrrc17,
Clgn, Actrt2, Fam149a, Fuca2, Myh11, Afap1l1, Smoc2, Spata4, Antxrl, Tex15, Rgs6, Hspb7, Pkd2, Coch, Spint1, Tmem150c, Septin8, Igf2bp2, Fam178b, Cldn19, Sypl2, Fam171a1, Syce1, Atp6v1c2, Zfp503,
Fgf9, Tmem106a, Pdgfb, Gja5, Kctd19, Esrrb, Depdc1b, Clec1a, Mfap3l, Crisp2, Slfnl1, Atp2a3, Papss1, Plekhb2, Apela, Col3a1, Tek, Pakap, Rasl12, Spata18, Zfp821, Erich4, Kcnj10, Angpt1, Stard8,
Dusp9, Plscr4, Gls, Ap1s3, Myl1, Pmaip1, Ulk4, Ctnnal1, Dmtn, Ildr1, Tfap2a, Mvb12b, Bex3, Igfbp5, Uap1l1, Dab2, Exoc3l4, Spem2, Tmem52, Glb1l, Nr2f1, Dock9, Rere, Dleu7, Sh3bp1,
Vegfb, Tfcp2l1, Mecom, Ubxn10, Wwc2, Tnni2, Akr1b1, Clstn1, Cuedc1, Galnt14, Spz1, Mmrn2, Palm, Shroom4, Tmem52b, Rps6ka6, Kdg4, Tbx2, Susd2, C1qtnf12, Sox18, Synpo2, Vim, Pygm, Rhov,
Afap1, Lamc3, Kcnj1, Rab34, Ak1, Gnai1, Ier5l, Trpm6, Marchf11, Cdr2, Tldc2, Adam32, Slc8a1, Capn2, Cit, Lef1, Ccdc170, Cmya5, Erg, Arhgap10, Ttn, Apbb2, Tfap2b, Tnfrsf21, Erich6b,
Wasf3, Daam2, Akt3, Map3k9, Nme8, Cux1, Garin1b, Stx7, Fmnl1, Tmprss9, Myo15b, Tnnt3, Mrtfa, Hoxb2, Osbpl5, Rapsn, Fat2, Plvap, Kank4, Racgap1, Fam163a, Olfml3, Ccer1, Sfrp4, Fancd2os,
Mycbpap, Fbln1, Efcab12, Col4a2, Osr2, Uaca, Slc16a9, Zpbp, Krt5, Gli2, Spata3, Syt7, Igsf11, Mall, Adgrf5, Fgfr1, Cldn10, Bcl2, Myo19, Hoxc5, Dgka, Aoah, Atp5if1, Papolb, Upk1a,
Hhatl, Muc20, Ddx4, Fmnl3, Tmsb4x, Trps1, Baiap2l2, Hspg2, Acsbg2, Ppp3r2, Zfp239, Atp8a2, Zfp827, Strada, Wdr72, Kif20b, Mpp1, Efhd1, Sox30, Lrrk2, Nxpe4, Rasl11a, Kif27, Tgfb1i1, Smcp, Cntd1,
Ca2, Lyzl1, Cndp1, St8sia1, Prm1, Sostdc1, Eid1, Pkp3, Itga8, Afap1l2, Hoxa10, Adamts12, Cyth3, Vwa2, Cby2, Pcdh18, Niban1, Ms4a14, Camk1g, Dysf, Kcns3, Scin, Pde3a, Axdnd1, Lypd2,
Tsc22d4, Slc44a4, Lad1, Tnp1, Lats2, Fam217a, Ppip5k1, Nipsnap2, Slc14a1, Gnas, Rimkla, Tagln, Fbln5, Cyp2s1, Lrrn1, Arhgef38, Fbxo40, Erbb2, Tshr, Slc5a11, Inpp4b, CKMT1B, Dusp18, Hspa12b, Spa17,
Spag17, Ahcyl2, Crispld1, Islr, Slc7a9, Cimip6, Cetn1, Muc19, Dpep1, Syn3, Cacnb1, Lrrc66, Irx2, Ccdc185, Tmem116, Spire2, Tmem229a, Zfp579, Ninl, Spata19, Pcolce, Cfap58, Jag2, Cckar, Ndufa5,
Ppm1h, Gabbr1, Pde1a, H1f7, Miox, Slc7a8, Cfap69, Tssk2, Filip1l, Prss23, Fhl1, Slc9d1, Prss8, Lmcd1, Col6a3, Pak1, Nkx3-1, Cylc2, Cldn16, Hoxb7, Myh2, Tdrd5, Gtsf1, Snn, Mapk8ip1,
Tmem238l, Rph3al, Dmrtb1, Sost, Adamtsl1, Cxcl16, Bsnd, Pth1r, Npl, Slc25a36, Glod5, Rasgrp3, Mcoln3, St8sia6, Spsb4, Myom1, Psca, Tln2, Sri, Emid1, Atp1a4, Ecscr, Nxn, Arhgap18, Arhgef17,
Rcn3, Hydin, Tpx2, Egf, Lypd4, Gtsf1l, Syde1, Rp1, Stk39, Hoxd4, Celsr2, Lrrc19, Lamb1, Sptbn1, Kif2c, Eps8, Pbx1, Slc7a13, Odf1, CMTM2, Cttnbp2, Ptprr, Eif4g3, Etv1, Cavin3,
Selenom, Chrne, Gatm, Tmem45b, Henmt1, C1qtnf3, Spata6, P3h2, Bmp7, Kbtbd11, Crocc, Snx29, Phlda2, Aif1l, Kl, Pkia, Hoxd10, Vldlr, Edn3, Bicc1, Bcam, Ckb, Atp8b3, Ankrd53, Sap25,
Dnali1, Piezo1, Ankrd35, Ids, Ubqlnl, Pdss1, Arpp19, Emx2, Espl1, Ccdc81, Serpinh1, Lamc1, Des, Dlec1, Rnf17, Angpt4, Ca7, Pacc1, Ddr2, Oxgr1, Ift57, Gp2, Plau, Ivl, Lmo2,
Mrps6, Actn3, Clic5, Dcst2, Tmem65, Slc5a1, Slc7a7, Pdk3, Pcdhga4, Pou2af3, Dtx3, Acta2, Myl12b, Atxn7l2, Tmem182, Lhx1, Podn, Wls, Perm1, Prr35, Col4a6, Igf1r, Ezr, Ncoa7, Fxyd2,
Myh4, Acvrl1, Evc, Meig1, Smim24, Mlph, Rragd, Spmap2l, Prr5, Pcbp3, Atp1b2, Rhpn1, Plekhd1, Ston2, Sestd1, Cryab, Wnt11, Fscn3, Tchhl1, Mb, Slc25a35, Add3, Samd12, Pdgfrb, Paqr5,
Egfl6, Ccdc34, Pfn2, Phactr2, Tspan3, Galk2, Cd8b1, Tmed6, Fam151a, Drosha, Bmp6, Tcap, Pdzk1ip1, KIAA1614, Stxbp4, Ltbp3, Ccn1, Lama1, 4833439L19Rik, Dnajc5b, Lrrc36, Glis2, Calca, Slitrk6, Efcab6,
Parp8, Idh3a, Muc6, Hnf1b, Fanca, Fads3, Tsc22d1, Cenpe, Emx1, Sec14l1, Lyzl6, Adgrg3, Mcm6, Phldb1, Acyp2, Cldn18, Ints6l, Akap3, Pacrg, Ankrd1, Hoxb9, Pak6, Myh1, Map3k7cl, Ebf1,
Pfkp, Rnf208, Ak9, Tssk4, Smco2, Vcl, Cd24a, Ntn4, Galnt3, Nkain1, Arhgap22, Clip2, Fhdc1, Matn2, Acmsd, Glp1r, Fhit, Lrrc1, Pde8b, Slco3a1, Tcp11, Rhcg, Grhl2, Ybx2, Bmpr1b,
Slc12a3, Snx31, Eid2, Gata2, Lrrc31, Aebp1, Ace, Ankrd29, Adap1, LOC728743, Zbtb47, Ppp1r9b, Mical1, Oxct1, Calb1, Tmem213, Ssmem1, Ajuba, Mroh2b, Clip4, Ccdc27, Lmod1, Myo7b, Cabp1, Kcna5,
Garin5b, Sema5a, Igfbp3, Plcz1, Myh6, Map3k15, Dach1, Tnp2, Ccser2, Cx3cl1, Frzb, Cnn2, Tppp2, Stk33, Plaat5, Crip1, Foxd1, Prr15l, Stc2, Phc1, Zbed3, Espn, Spem1, Nccrp1, Rhbdl2,
Timp3, Pls1, Slc6a15, Gsg1, Inava, Mapt, Ampd3, Lgals3, Ttc28, Rapgef3, Sppl2c, Ca5b, Itga3, Cimip4, Slc22a8, Spon1, Prdm16, Spns3, Avpr2, Slc25a4, Myl9, Ovol1, Nrarp, Ift122, Cds1,
Cstl1, Slc22a13, Ccser1, Tmem163, Creb3l1, Pard6b, Ttc29, Armh1, Tcfl5, Hoxd3, Cep126, Pmfbp1, Arhgef2, Veph1, Duox1, Fhl2, Svopl, Castor2, Sema3b, Tssk6, Mgme1, Hspa1a, Dzip1l, Klhl14, Adcy5,
Foxi1, Cfap96, Bex4, Timp2, Dab2ip, Vstm5, Tmem117, Cabs1, Prm3, Ptpdc1, Fam107a, Rep15, Atp4a, Map4k2, Ccdc92b, Cox7a1, Grip2, Dnase1, Hoxd8, Stk32b, Zdhhc19, Itgb6, Dnah3, Dok4, Lrrc43,
Itgb4, Hk1, Sim2, Upk3a, Spmip3, Rab11fip5, Slc35f1, Cdc14a, Nphs1, Stat4, Ndufv3, Igfbp7, Il17re, Rpl3l, Dynll1, Arrdc1, Cst8, Stpg3, Zfp697, Ca4, Enah, Rgl1, DEFB116, Kmt5a, Tmem204,
Myom2, Zbbx, Capn13, Filip1, Kitl, Vav3, Lmx1b, Ctse, Fut9, Upk2, Mlf1, Dgkh, Prom2, Abcc5, Sh3bp4, Map7d3, Cd34, Cystm1, Esrrg, Qrich2, Dkkl1, Ppp1r16b, Itga9, Cep112, Hmgb4,
Fstl1, Selenov, Cndp2, Ush1c, Nhs, Slc16a14, Tekt3, Cfap70, Myo5a, Wdr64, Gcnt1, Fbxl7, Rap1gap2, Mcam, Sim1, Lhfpl1, Abr, Slc5a9, Oxr1, Col4a4, Crtap, Cox6a2, Kif2b, Acss1, Slc18a1,
Catsper4, Gstt4, Mboat2, Card10, Ptprm, Pvalb, Sh3rf1, Capza3, Adgra2, Slc44a2, Pdzrn3, Bnc2, Greb1l, Tmprss2, Jam3, Cyfip2, Garin3, Slc13a2, Rab3il1, Myo18b, Slc2a10, Zc2hc1a, Erich3, Git1, Slc26a4,
Enpp6, Ptger3, Ppic, Pgm5, Nphs2, Col14a1, Nupr1, Ano9, Glis1, Slc43a2, Nphp1, Myof, Piwil1, Arhgap27

Study: GSE210655
